# CRCGN017_MCF10A.TP53.M_24H:I09

Organism: Homo sapiens
Source: Harmonizome dataset Carcinogenome Chemical Perturbation Carcinogenicity Signatures
Set type: small molecule perturbation
Association: gene-small molecule perturbation associations by differential expression of gene following small molecule perturbation
Measurement: gene expression by L1000 assay

roxarsone 11.03 um perturbation at 24 h in MCF10A.TP53.M (Carcinogenome)

Increased expression (25):
VAV3, TSEN2, AGR2, PRKCH, ST3GAL5, SLC37A4, E2F2, ACE2, CCNF, TIMM17B, SLC75A1, LOC128966597, IFITM1, IL18, SIRAL2, DTX4, CASP10, HKDC1, NKG7, RBM47, ZBP1, SATB1, USP19, YBX3, TSPAN13

Decreased expression (16):
COTL1, HMG20B, ENOPH1, GDF15, ADI1, HIF1A, ALDH7A1, TFF3, BASP1, KDM3A, FAM174B, RGS2, ASAP2, SGTA, UVRAG, RAI14
